Organism: Homo sapiens
Source: Harmonizome dataset Tahoe Therapeutics Tahoe 100M Perturbation Atlas
Set type: drug perturbation
Association: gene-drug perturbation associations by differential expression of gene following drug perturbation
Measurement: gene expression by RNA-seq

Increased expression (78):
FN1, PSD3, SLIT2, TRIO, AGAP1, HMGA2, DCBLD2, NF1, NPEPPS, ARIH1, ZBTB20, USP9X, HERC4, ASPH, PRKCA, IMMP2L, SERPINE1, FNDC3B, PLOD2, GBE1, CHD9, KMT2C, NALF1, BRIP1, EZR,
ROBO2, FNIP1, DSCAM, KHDRBS1, MEF2A, ZFAND3, CARD16, NPC1, UBE2K, BIRC6, MAML2, MYOF, FAM13A, SPAG9, GRB10, PTK2, JMJD1C, STAG2, PARD3, MBNL1, EGFR, MYO5B, SND1, SNX9, PDE4D,
SP100, PPP2R5C, MCL1, PUM2, AFF4, EXT1, PITPNC1, KMT2E, PDLIM5, NAV2, LRRFIP1, RPL37, PDE10A, FMNL2, ARHGAP32, MKLN1, TMSB10, LMO7, SMG1, SMURF1, WASF2, TCF7L2, MAML3, OGA, IGFBP5,
ITGA6, PRELID2, ARPC1B

Decreased expression (97):
GPC6, HSP90B1, VMP1, HSPA5, ACTG1, VIM, HSP90AB1, ZNF292, RPS6, NFAT5, GAPDH, PTMA, P4HA1, GOLGA4, RPL19, RPLP0, RPS8, DST, FLNB, EEF2, RAP1B, YWHAZ, IGFBP3, CALM2, PDIA3,
LDHA, RPL23, TPT1, ATP2B1, KRT8, ERRFI1, RPL32, HNRNPC, RPL26, YWHAB, TBC1D8, PALM2AKAP2, ROBO1, SYT1, ARHGAP26, RBPJ, ARHGEF12, HSP90AA1, HUWE1, NDRG1, MT2A, EIF1, RTN4, CEMIP, SBF2,
ANKRD12, PCBP2, RAB7A, PGK1, UBR5, PABPC1, DDX1, NAMPT, EGR1, ITGB1, SEC31A, RASA3, RPLP2, FTL, KDM5B, MYO1E, DTNA, MON2, KAT6B, NSMCE2, PRRC2C, SRPK2, ATRX, LAMB3, UBE2Z,
NKD1, SRRM2, CPEB4, WDR45B, GMDS, PPFIBP1, P4HB, NPAS2, CDC42BPA, RBM25, ABL2, RPS16, SPATA13, KCNMA1, ARFGEF2, MACF1, RBM39, CDK6, RAB6A, RPLP1, ERO1A, SEMA3A

Gene list: Brimonidine_NCI-H596
Brimonidine perturbation in NCI-H596 cell line (Tahoe Therapeutics)
